# Genes Up-Regulated In Expression In Forebrain Of 4 Wk SCA1 Spinocerebellar Ataxia 1 Mice GSE2867

Organism: Homo sapiens
Source: Enrichr library HDSigDB Human 2021
Set type: gene signatures collected for Huntington's disease research
Resource: https://www.hdinhd.org/

Genes (213):
FANCI, ANKRD61, AHNAK, AKR1B10, UGT2B15, POLR2A, CPB1, IRX5, CCR2, TAS1R1, EPS8L2, CLDN4, ACSM2B, IGKC, BRS3, DUOXA1, AIF1L, SLC22A25, ERCC6L, IFNA4, TPD52L3, COL4A3, ZFHX3, KRTAP4-5, CLDN8,
MLLT6, PRSS1, UGT2B11, GABBR1, PRSS3, IFNA21, CAPN8, TRIM77, TRIM64, AKR1B15, TAGLN2, SLC22A9, WNT2B, UGT2B7, HTRA3, SSR1, SLC23A1, CBX1, UGT2B17, CD96, SLC66A2, ACTB, TRIM51, TRIM49C, TNRC6A,
CYP4A22, UGT2B10, DMTF1, REM2, PRSS3P2, TRIM43B, MIS18BP1, UGT2B28, PRSS2, TUBA1C, GNA14, NDN, PKHD1L1, RNASE3, MS4A1, CCDC34, MNDA, HAVCR1, TRIM64B, IL36B, ZBP1, MC2R, AR, GSTM5, SLC17A3,
IFNA17, WNT1, MUC20, ACSL4, PAXBP1, SPOCK1, ACSM2A, XPNPEP2, SLC25A17, KRTAP4-3, OR5P3, HRG, ATN1, KRT6A, GCM2, SERPINA1, BTC, ZG16, CORO1C, SLCO1A2, TRIM43, IFNA10, RAD51B, TUBA1A, SMARCD1,
ERAL1, ELAVL2, IFNA16, PYHIN1, CDK6, ASPM, FMO2, PPP1R3A, IFNA6, HCAR2, TXN, TYR, KRTAP5-10, TSPAN8, NR2C2, NCAM1, FIGNL1, TMEM59, KRTAP4-11, CDIPTOSP, IFNA2, CYP2C9, ZNF185, TAAR1, CRP,
KRT6B, UBE2M, KRTAP5-7, SLC8A1, ZNF395, RNF114, SELP, KLB, SCARA5, IFNA5, HCAR3, PIP, CXCR2, SLC22A10, SYT11, SLC6A4, SAMHD1, CSN3, SELL, SRRM2, SLC25A2, HESX1, CCL8, SERPINB11, KRT6C,
DRD2, CXCR1, RPTN, KLRK1, CYP4A11, SLC7A13, TRIM49, SLC12A1, TCL1B, ESR1, GM2A, TDO2, TRIM64C, KRTAP5-2, PLOD2, LHX3, PLA2G2D, TRIM51G, ALDH2, TRIM49B, IFNA8, CXCR6, MTCH2, NFYA, MCM10,
MPEG1, UGT2B4, LTA4H, IFNA1, GCNT2, PRL, IL20, HPGD, IFNA7, FOXN1, SLC27A5, TRIM49D2, DUSP13B, RNASE2, CYP2C18, IGKV4-1, TRIM49D1, TUBA1B, SERPINB9, BHLHA15, KLRC4-KLRK1, MYBL2, MRPL42, FBN1, GRSF1,
CREB1, PPP2R1A, GSTM1, CYP2C19, CAPN6, IFNA14, LASP1, CSN1S1, SYP, STYXL1, IFNA13, RNF17, TMEM43

Study: GSE2867
